Gene list: γ-Oryzanol_A-427
Species: Homo sapiens
Database: Harmonizome dataset Tahoe Therapeutics Tahoe 100M Perturbation Atlas
Description: γ-Oryzanol perturbation in A-427 cell line (Tahoe Therapeutics)
Set type: drug perturbation
Association: gene-drug perturbation associations by differential expression of gene following drug perturbation
Measurement: gene expression by RNA-seq

Increased expression (100):
AREG, PABPC1, ANXA1, HSP90AB1, SLC2A3, PCBP2, EEF2, USP34, FXR1, TPM3, CCNL1, ZBTB20, KDM2A, TOP2A, LRBA, AKAP9, P4HA1, MGAT4C, VMP1, PCM1, BPTF, BCAS3, PHLDA1, HSPA9, ZNF292,
MED13L, EIF4G1, CEP192, PLK2, CPOX, HERC4, EXOC6B, CRIM1, KIF5B, XPO1, PHF21A, MBD5, SMYD3, TXNRD1, CRISPLD1, KMT2C, FER, ZNF638, PRKCI, ATP11B, CCN2, CDK19, GPBP1, POLR2B, TBC1D5,
SPATS2, SBNO1, REV3L, ANKIB1, PDK4, AKT3, NCOR1, TPR, NEBL, RICTOR, TOP6BL, NIPBL, DCAF6, LRP6, KLHL24, DDB2, EPHA6, CAMKMT, TBK1, WNK1, MBNL1, ECT2, EDN1, PICALM, TAF15,
ALDH1A1, HELZ, MIB1, ERC1, GABARAPL1, ENAH, CLDND1, ARHGAP12, SMC4, RBPJ, YES1, NUP58, SRRM1, UBA6, BIRC6, CCSER1, EPRS1, CHD7, MLLT10, PHC3, COPA, SF3B1, USP9X, UBE2D3, BNIP3L

Decreased expression (100):
- TMSB10 (thymosin beta 10)
- GAPDH (glyceraldehyde-3-phosphate dehydrogenase)
- PDE4D (phosphodiesterase 4D)
- SEMA3A (semaphorin 3A)
- VIM (vimentin)
- PTMA (prothymosin alpha)
- ACTG1 (actin gamma 1)
- NLGN1 (neuroligin 1)
- RPL35A (ribosomal protein L35a)
- MYL12B (myosin light chain 12B)
- SMURF2 (SMAD specific E3 ubiquitin protein ligase 2)
- TPT1 (tumor protein, translationally-controlled 1)
- HMGA2 (high mobility group AT-hook 2)
- RPLP1 (ribosomal protein lateral stalk subunit P1)
- NAP1L1 (nucleosome assembly protein 1 like 1)
- SCD (stearoyl-CoA desaturase)
- FTL (ferritin light chain)
- HSP90AA1 (heat shock protein 90 alpha family class A member 1)
- RPL26 (ribosomal protein L26)
- RPL23 (ribosomal protein L23)
- RPS6 (ribosomal protein S6)
- AHNAK (AHNAK nucleoprotein)
- RPS24 (ribosomal protein S24)
- RPS21 (ribosomal protein S21)
- CUBN (cubilin)
- DLC1 (DLC1 Rho GTPase activating protein)
- RPL11 (ribosomal protein L11)
- RPL34 (ribosomal protein L34)
- RPL19 (ribosomal protein L19)
- RPL12 (ribosomal protein L12)
- HSPA5 (heat shock protein family A (Hsp70) member 5)
- RPS8 (ribosomal protein S8)
- RPS27A (ribosomal protein S27a)
- GNAS (GNAS complex locus)
- PDGFC (platelet derived growth factor C)
- RPS23 (ribosomal protein S23)
- RPLP2 (ribosomal protein lateral stalk subunit P2)
- RAB7A (RAB7A, member RAS oncogene family)
- RPL37A (ribosomal protein L37a)
- RPL36 (ribosomal protein L36)
- SERPINB2 (serpin family B member 2)
- RPL37 (ribosomal protein L37)
- RPLP0 (ribosomal protein lateral stalk subunit P0)
- ZNF804A (zinc finger protein 804A)
- ITGB1 (integrin subunit beta 1)
- RPS19 (ribosomal protein S19)
- CELF2 (CUGBP Elav-like family member 2)
- RPL9 (ribosomal protein L9)
- IFIH1 (interferon induced with helicase C domain 1)
- BCHE (butyrylcholinesterase)
- LOC112694756 (uncharaterized LOC112694756)
- RPS3 (ribosomal protein S3)
- RPS12 (ribosomal protein S12)
- DDX5 (DEAD-box helicase 5)
- S100A10 (S100 calcium binding protein A10)
- YAP1 (Yes1 associated transcriptional regulator)
- SRGAP1 (SLIT-ROBO Rho GTPase activating protein 1)
- RPS14 (ribosomal protein S14)
- RPL27A (ribosomal protein L27a)
- VCL (vinculin)
- GNB1 (G protein subunit beta 1)
- RPS29 (ribosomal protein S29)
- TBL1XR1 (TBL1X/Y related 1)
- RPL36A (ribosomal protein L36a)
- YBX1 (Y-box binding protein 1)
- RPL38 (ribosomal protein L38)
- ERO1A (endoplasmic reticulum oxidoreductase 1 alpha)
- RPL31 (ribosomal protein L31)
- CNRIP1 (cannabinoid receptor interacting protein 1)
- CANX (calnexin)
- RPL13A (ribosomal protein L13a)
- HMGB1 (high mobility group box 1)
- TFPI (tissue factor pathway inhibitor)
- ZNF217 (zinc finger protein 217)
- CCND1 (cyclin D1)
- EDARADD (EDAR associated via death domain)
- KPNB1 (karyopherin subunit beta 1)
- RACK1 (receptor for activated C kinase 1)
- RASAL2 (RAS protein activator like 2)
- RPL35 (ribosomal protein L35)
- TUBB (tubulin beta class I)
- RPL27 (ribosomal protein L27)
- RPS20 (ribosomal protein S20)
- RPS5 (ribosomal protein S5)
- HMGA1 (high mobility group AT-hook 1)
- LRPPRC (leucine rich pentatricopeptide repeat containing)
- ATP5F1E (ATP synthase F1 subunit epsilon)
- EIF1 (eukaryotic translation initiation factor 1)
- TMEM123 (transmembrane protein 123)
- RPS13 (ribosomal protein S13)
- UBE2E2 (ubiquitin conjugating enzyme E2 E2)
- SLC38A1 (solute carrier family 38 member 1)
- ANKRD11 (ankyrin repeat domain 11)
- DCBLD2 (discoidin, CUB and LCCL domain containing 2)
- CMSS1 (cms1 ribosomal small subunit homolog)
- EIF2S2 (eukaryotic translation initiation factor 2 subunit beta)
- CDK17 (cyclin dependent kinase 17)
- TAS2R14 (taste 2 receptor member 14)
- KLF6 (KLF transcription factor 6)
- PITPNC1 (phosphatidylinositol transfer protein cytoplasmic 1)
